# CPC006 JHUEM2 6H-chemistry 2804-10.0

Organism: Homo sapiens
Source: Enrichr library LINCS L1000 Chem Pert
Set type: genes differentially expressed after treatment with a drug or compound
Resource: https://clue.io/

Up-regulated or higher (128):
APOE CXCR5 ZNF586 PODNL1 CREBBP ABCC8 SPEN RFPL2 DDX17 ENSA APEH KIF5C CLU VIPAS39 SORBS3 SPPL2B JPT2 SH3BP5 EDNRB RRAGA ANKRD10 NOP16 PLXNA1 PRY KAT7
HNRNPH2 HNRNPAB EEF1D DDX28 PPP6C ANXA4 CBL KCNK1 PLEKHH3 CDHR1 AAK1 CALR HCFC2 SRGN HOMER2 CRY2 RFC2 GYS1 PKP3 MIA2 EIF4B CDH3 VWA7 NREP KHDRBS3
BEST2 EN1 ATP2B2 ARCN1 FBXL12 CCL25 ADH5 ERLIN1 HSPH1 HLF ZC3H7B AMPD2 APOOL ACO2 SIRT3 MYOZ2 ASMT ARHGAP35 BTBD2 PSMD9 CRTC3 LLPH MAPKAPK5-AS1 HEG1 FNBP1
NABP1 STX1A HSP90B1 DYRK2 ARL6IP1 BCL6 HGD MPIG6B AASS PTK2B LMO4 RBPJ RPL28 UBQLN2 ADCY2 AMZ2 RITA1 ATN1 ARHGAP33 DICER1 FAM149B1 CEP68 REG1CP MELK ZNF33B
DNTTIP2 ELAC2 ITGA4 KLHL21 NUP93 TLCD3A ATP2B3 NFKBIE AKR1B1 BSPRY TCP10L3 CYLD C5 HNF4G ABCC6 SLC19A4P TRIM13 PSMA7 ATXN2L FBXL6 SLC22A1 ARHGEF3 IL13RA1 APOO PHGDH
ASRGL1 CWH43 HAUS5

Down-regulated or lower (57):
ADD3 AFF1 AK4 AQP1 ARHGAP26 ARL6IP4 BBS7 BCL2A1 BLMH BLTP1 BNC2 CA4 CARD10 CCP110 CD40 CEP135 CHMP7 CHN2 CLEC16A COLGALT2 CREBL2 DAXX DBP DMPK DRD1
DYNLL1 EGFR EIF1 ELAVL1 EPB41L1 EYA2 HDAC6 IFT81 INTS9 KAZN KCTD14 KLF3-AS1 LASP1 LHCGR LHFPL6 LHX1 NAV2 NCR1 NFIB OCM2 PIGF PIN1P1 PPFIBP2 PPIA PSMD10
PTK2 SHTN1 SKP1 SLC75A1 SRCAP TM4SF1 ZNF468
